Gene set: Methylprednisolone succinate_HOP62
Species: Homo sapiens
Database: Harmonizome dataset Tahoe Therapeutics Tahoe 100M Perturbation Atlas
Description: Methylprednisolone succinate perturbation in HOP62 cell line (Tahoe Therapeutics)
Set type: drug perturbation
Association: gene-drug perturbation associations by differential expression of gene following drug perturbation
Measurement: gene expression by RNA-seq

Increased expression (100):
- FN1 (fibronectin 1)
- VIM (vimentin)
- SERPINE1 (serpin family E member 1)
- COL6A3 (collagen type VI alpha 3 chain)
- COL5A1 (collagen type V alpha 1 chain)
- UACA (uveal autoantigen with coiled-coil domains and ankyrin repeats)
- COL6A1 (collagen type VI alpha 1 chain)
- ANXA2 (annexin A2)
- ENO1 (enolase 1)
- MYH9 (myosin heavy chain 9)
- P4HB (prolyl 4-hydroxylase subunit beta)
- IGFBP3 (insulin like growth factor binding protein 3)
- GLIS3 (GLIS family zinc finger 3)
- FLNB (filamin B)
- SEPTIN9 (septin 9)
- PLEC (plectin)
- NAV2 (neuron navigator 2)
- SIPA1L3 (signal induced proliferation associated 1 like 3)
- JARID2 (jumonji and AT-rich interaction domain containing 2)
- TRIO (trio Rho guanine nucleotide exchange factor)
- RPL37A (ribosomal protein L37a)
- HSP90AB1 (heat shock protein 90 alpha family class B member 1)
- PDE10A (phosphodiesterase 10A)
- ITGB1 (integrin subunit beta 1)
- NAV1 (neuron navigator 1)
- TOP2A (DNA topoisomerase II alpha)
- PABPC1 (poly(A) binding protein cytoplasmic 1)
- EEF2 (eukaryotic translation elongation factor 2)
- CD109 (CD109 molecule)
- MT2A (metallothionein 2A)
- AKAP12 (A-kinase anchoring protein 12)
- OGA (O-GlcNAcase)
- L1CAM (L1 cell adhesion molecule)
- DST (dystonin)
- TPM4 (tropomyosin 4)
- FLNA (filamin A)
- COL7A1 (collagen type VII alpha 1 chain)
- MAP4K4 (mitogen-activated protein kinase kinase kinase kinase 4)
- HUWE1 (HECT, UBA and WWE domain containing E3 ubiquitin protein ligase 1)
- NSD2 (nuclear receptor binding SET domain protein 2)
- GNPDA1 (glucosamine-6-phosphate deaminase 1)
- PTPN12 (protein tyrosine phosphatase non-receptor type 12)
- EEF1A1 (eukaryotic translation elongation factor 1 alpha 1)
- RPS12 (ribosomal protein S12)
- SHB (SH2 domain containing adaptor protein B)
- AHNAK (AHNAK nucleoprotein)
- ZNF148 (zinc finger protein 148)
- RRM2 (ribonucleotide reductase regulatory subunit M2)
- RBPJ (recombination signal binding protein for immunoglobulin kappa J region)
- SETD5 (SET domain containing 5)
- ATP2B4 (ATPase plasma membrane Ca2+ transporting 4)
- AKT3 (AKT serine/threonine kinase 3)
- KLF7 (KLF transcription factor 7)
- SPARC (secreted protein acidic and cysteine rich)
- APBB2 (amyloid beta precursor protein binding family B member 2)
- SMC4 (structural maintenance of chromosomes 4)
- HNRNPA2B1 (heterogeneous nuclear ribonucleoprotein A2/B1)
- GRB10 (growth factor receptor bound protein 10)
- SBF2 (SET binding factor 2)
- LAMC1 (laminin subunit gamma 1)
- TENM2 (teneurin transmembrane protein 2)
- NCOR2 (nuclear receptor corepressor 2)
- CALM1 (calmodulin 1)
- AFDN (afadin, adherens junction formation factor)
- UBE2E2 (ubiquitin conjugating enzyme E2 E2)
- TPI1 (triosephosphate isomerase 1)
- G0S2 (G0/G1 switch 2)
- EFNA5 (ephrin A5)
- GANAB (glucosidase II alpha subunit)
- CANX (calnexin)
- DIAPH2 (diaphanous related formin 2)
- RASSF8 (Ras association domain family member 8)
- PCBP2 (poly(rC) binding protein 2)
- ZNF638 (zinc finger protein 638)
- PPP1R12A (protein phosphatase 1 regulatory subunit 12A)
- LRRFIP1 (LRR binding FLII interacting protein 1)
- TPM3 (tropomyosin 3)
- HSPG2 (heparan sulfate proteoglycan 2)
- HNRNPU (heterogeneous nuclear ribonucleoprotein U)
- EEF1G (eukaryotic translation elongation factor 1 gamma)
- FNDC3B (fibronectin type III domain containing 3B)
- CENPF (centromere protein F)
- SMAD3 (SMAD family member 3)
- ANTXR1 (ANTXR cell adhesion molecule 1)
- AXL (AXL receptor tyrosine kinase)
- NR3C1 (nuclear receptor subfamily 3 group C member 1)
- TEAD1 (TEA domain transcription factor 1)
- RHBDF2 (rhomboid 5 homolog 2)
- SP3 (Sp3 transcription factor)
- YEATS2 (YEATS domain containing 2)
- PALM2AKAP2 (PALM2 and AKAP2 fusion)
- LDHA (lactate dehydrogenase A)
- TANC2 (tetratricopeptide repeat, ankyrin repeat and coiled-coil containing 2)
- CMIP (c-Maf inducing protein)
- ETV6 (ETS variant transcription factor 6)
- BASP1 (brain abundant membrane attached signal protein 1)
- ITPR2 (inositol 1,4,5-trisphosphate receptor type 2)
- HLA-A (major histocompatibility complex, class I, A)
- PGK1 (phosphoglycerate kinase 1)
- VEGFA (vascular endothelial growth factor A)

Decreased expression (100):
GAPDH, EGR1, TMSB10, EXT1, IER3, CD44, ERRFI1, HSPA5, HSP90B1, TPT1, NDRG1, IL1B, IGF2, EIF1, ACTG1, IL11, INHBA, NPM1, GBE1, RPS19, DUSP6, LOC102724023, RPS24, ASPH, CAVIN1,
HSP90AA1, ELL2, RPL35A, RPL34, RRBP1, PLAUR, PLOD2, RAB7A, NECTIN2, RPLP1, BTG1, GOLGA4, ZBTB38, PTMA, SLC25A37, KDM3A, RPL32, ITGA2, RFX8, PNRC1, SQSTM1, WSB1, HPCAL1, SLC25A36, IQCJ-SCHIP1,
ADM, POU2F2, TMEM263, COL1A1, ASTN2, KPNA4, HLA-B, LRRC23, SPRY4, SLC4A7, DCBLD2, MT1X, NUCKS1, RPS16, FOSB, MYO1D, FTL, FMN1, SEMA4B, MYL12A, ZNF292, CDCP1, RPL15, SEC61G, ZSWIM6,
UGCG, RPL38, GNAI2, ABTB2, IRF2BP2, STAU1, RBM39, KPNB1, STAT3, RPL19, EIF4A1, CCND1, RCOR1, ACSL4, S100A10, RALY, RIOK3, RSRP1, OSBPL8, SHISA5, VPS13B, G3BP1, BCAS3, CDKL1, TIMP1
